# E3 Ligase Ube3A Pro-Steatotic GSE103553 1

Organism: Mus musculus
Source: Enrichr library RNAseq Automatic GEO Signatures Mouse
Set type: genes differentially expressed between conditions of a GEO RNA-seq study

Up-regulated or higher (250):
2610524H06Rik, Abca14, Ablim1, Abtb2, Adamts7, Ahctf1, Ank3, Apc, Aph1b, Aph1c, Arhgap29, Arid2, Arid4b, Arl5b, Atf1, Atl3, Atrx, Avl9, AW549877, B230219D22Rik, Bach1, Bcl2l11, Bicd1, Ca8, Camk4,
Casd1, Ccdc50, Ccnl1, Ccnt2, Cdh1, Cdkn1b, Cdkn2aip, Cep152, Cep85l, Cfhr4, Chd2, Chmp4c, Chordc1, Clic3, Cnmd, Cnot6l, Cobl, Cpm, Cpne3, Crebrf, Ctdspl2, Cxadr, Ddx3x, Dixdc1, E030030I06Rik,
Eea1, Elobl, Elovl2, Enho, Ep300, Epb41l5, Epn2, Exph5, Fam180a, Faxdc2, Fbxl3, Fbxo30, Fcho2, Fgd6, Fgfr2, Frmd4b, Fst, Gigyf2, Gm10382, Gm10709, Gm11437, Gm11868, Gm13410, Gm13841, Gm13988,
Gm15375, Gm15459, Gm17132, Gm31520, Gm37102, Gm43498, Gm43540, Gm8210, Gm8355, Gm9847, Gprin3, Grem2, Grid1, Gsdmd, Hnrnpa3, Hnrnph1, Homer1, Hs3st3b1, Hsd17b7, Hsf2, Id1, Igip, Iigp1c, Ikzf5, Il18,
Impg2, Inhba, Rif1, Irf2bp2, Irf2bpl, Irx1, Kat6a, Kdm6a, Kdm7a, Kif1b, Klhl3, Kmt2d, Kmt2e, Lats1, Lats2, Lcorl, Lgr4, Lmbrd2, Lmod3, Lrit1, Lrit2, Maml3, Marchf7, Mbd5, Mcc,
Megf9, Mier1, Mpdz, Mtm1, Nab1, Ncoa2, Ncoa4-ps, Nectin1, Nfkbiz, Nipbl, Nlgn2, Nr1d2, Tec, Nufip2, Ocln, Onecut1, Or2y7, Pbrm1, Pcmtd2, Pde4b, Peg3, Peli1, Phip, Plet1, Plppr1,
Pou2f1, Ppargc1a, Prdm2, Pter, Pura, Rab27a, Rbbp6, Rbm7, Rbpj-ps3, Rec114, Rnf2, Rnf26rt, Rora, Rsbn1l, Rsrc2, S1pr5, Scai, Scin, Sdc2, Sec31b, Serinc5, Serpina1e, Sgms2, Shank2, Sik3,
Sirt1, Slc13a5, Slc19a2, Slc30a3, Slc3a1, Slc5a1, Slc71a2, Slco1a4, Smc3, Smc5, Socs4, Sorl1, Sp3, Sp4, Spen, Srrm4, Stag2, Steap2, Rp2, Stxbp6, Styx-ps, Suz12, Tasl2, Tasor, Tasor2,
Tbc1d15, Tcf4, Teddm1b, Thap2, Thrb, Tiparp, Tirap, Tjp1, Tmem106b, Tmem170b, Tmem218, Tmx1, Tmx3, Tnks2, Tnrc6b, Top2b, Tpm1, Tsc22d2, Ube2ql1, Ube3a, Usp45, Usp53, Vgll4, Vwa5a, Wif1,
Wsb1, Xrn1, Yes1, Yipf4, Ythdc1, Zbed6, Zbtb11, Zbtb18, Zbtb38, Zbtb39, Zc3h12c, Zc3h6, Zfand5, Zfhx4, Zfp326, Zfp385b, Zfp407, Zfp568, Zfp599, Zfp62, Zfp791, Zfp872, Zfp943, Zfp949, Zfx

Down-regulated or lower (250):
1810009A15Rik, 2010003K11Rik, 2310011J03Rik, 5031439G07Rik, Aaas, Abhd15, Abhd17a, Acot6, Acox1, Adissp, Adora1, Akr1a1, Aldh1a1, Anxa2, Apoc2, Aqp9, Arl6ip1, Arsa, Atox1, Atp5me, BC026585, Bhmt, Capn1, Carhsp1, Ccl24,
Ccnb1, Ccne1, Cdc34, Cdc42se1, Cdc45, Cdkn1a, Cdt1, Cenpm, Ces1g, Cfap36, Cfd, Cfp, Chchd2l2, Chek2, Cidec, Ckap2l, Clpp, Clstn3, Cntnap1, Coa6, Col4a2, Col5a3, Cox19, Cox6a1, Cox6b1,
Cox8a, Cpeb1, Creg1, Cst3, Cyb5r4, Cyba, Dbndd2, Dcxr, Degs1l, Dgka, Dhrs7b, Dis3l, Dnajc9, Dynlt1b, E2f3, Ehd1, Ehd4, Ei24, Engase, Erdr1x, Esd, Ethe1, Exoc4, Fam219b, Fbf1,
Fcna, Fen1, Fhit, Fitm1, Fitm2, Flacc1, Folr2, G0s2, Galnt10, Gchfr, Gins2, Glrx5, Gm12366, Gm12537, GM20390, Gm28438, Gm9790, Gnpda1, Gp5, Gpat3, Gpx4, Gsta2, Gstm4, Ngb, Gucy2c,
Guk1, Gyg1, Haus1, Hexa, Hsd17b13, Hspa8, Htatip2, Ifi27l2b, Igfbp5, Incenp, Inhbe, Iscu, Jak3, Knstrn, Krt23, Ldhd, Lgals1, Lgals3bp, Lta4h, Mad2l2, Mapkapk2, Mapre3, Mcam, Mcm2, Mcm4,
Mmd2, Mocs3, Mon1a, Mpdu1, Mpst, Mrm2, Mrpl16, Mrpl43, Mrpl44, Mrpl45, Mrpl57, Mrps12, Mrps18b, Mrps34, Msra, Msto1, Mup21, Nagk, Nat8f5, Ndufa3, Ndufb3, Nicn1, Nme1, Nme6, Nnmt,
Nop16, Nr1i3, Nxpe4, Oas2, Oaz1, Orm2, Ormdl3, Pcdhga8, Pctp, Pde4a, Pdrg1, Pebp1, Peds1, Pex11g, Phospho1, Pirb, Plin2, Pnkd, Pnldc1, Pold1, Rpa2, Ppp1ca, Prune1, Raet1d, Raet1e,
Rbbp9, Rbpms2, Rcn2, Rexo5, Rfc4, Rhbg, Rmnd5b, Rnf135, Rnf26, RP24-560O24.2, Rp9, Rpl29, Rrp7a, Rusc1, S100a10, Scand1, Sco2, Sec22c, Serhl, Sf3b5, Slc15a5, Slc16a6, Slc17a9, Slc35f2, Slc35h1,
Slc5a6, Smim12, Snap47, Snrpn, Snx8, Spatc1, Spc24, Stoml1, Sulf2, Swsap1, Tacc3, Tbc1d20, Tcte2, Tdrp, Tedc1, Thsd1, Tk2, Tlr5, Tma7, Tmed3, Tmem120a, Tmem134, Tmem88, Tor3a, Tpd52l1,
Traip, Trappc6a, Triap1, Trmt9b, Trp53i11, Trub2, Tyrobp, Uba52rt, Ube2c, Ubl7, Ubtd1, Uck1, Ucp2, Ugt1a9, Uhrf1, Usp22, Usp50, Vmn1r-ps128, Vsig2, Wfdc2, Wnt2, Xrcc3, Zfp69, Zmat3, Zswim7

Study: GSE103553
